BRD-K38305202_-666_HEPG2_6.0_h_10.0_um
Homo sapiens, Harmonizome dataset LINCS L1000 CMAP Signatures of Differentially Expressed Genes for Small Molecules

Set type: small molecule perturbation
Association: gene-small molecule associations by differential expression of gene following small molecule perturbation
Measurement: gene expression by L1000 assay

Increased expression (50):
- GLUL (glutamate-ammonia ligase)
- HMGCS1 (3-hydroxy-3-methylglutaryl-CoA synthase 1)
- LAPTM4B (lysosomal protein transmembrane 4 beta)
- CTSB (cathepsin B)
- EMX2 (empty spiracles homeobox 2)
- HSPA1A (heat shock protein family A (Hsp70) member 1A)
- CA12 (carbonic anhydrase 12)
- NFATC3 (nuclear factor of activated T cells 3)
- MYO10 (myosin X)
- THBS1 (thrombospondin 1)
- TGFBI (transforming growth factor beta induced)
- RPS11 (ribosomal protein S11)
- LXN (latexin)
- TBL1X (transducin beta like 1 X-linked)
- ECI2 (enoyl-CoA delta isomerase 2)
- RARRES1 (retinoic acid receptor responder 1)
- EPHB2 (EPH receptor B2)
- IFI44 (interferon induced protein 44)
- KYNU (kynureninase)
- DEFB1 (defensin beta 1)
- TNFSF10 (TNF superfamily member 10)
- SORBS3 (sorbin and SH3 domain containing 3)
- EIF1AY (eukaryotic translation initiation factor 1A Y-linked)
- EML3 (EMAP like 3)
- C6orf62 (chromosome 6 open reading frame 62)
- LGALS8 (galectin 8)
- LRIG1 (leucine rich repeats and immunoglobulin like domains 1)
- PLA1A (phospholipase A1 member A)
- FADS1 (fatty acid desaturase 1)
- AMACR (alpha-methylacyl-CoA racemase)
- 1060P11.3
- TFCP2L1 (transcription factor CP2 like 1)
- FOLR1 (folate receptor alpha)
- S100A2 (S100 calcium binding protein A2)
- CEACAM5 (CEA cell adhesion molecule 5)
- EFEMP1 (EGF-like fibulin extracellular matrix protein 1)
- KLK6 (kallikrein related peptidase 6)
- CST1 (cystatin SN)
- ABCC3 (ATP binding cassette subfamily C member 3)
- LTBP2 (latent transforming growth factor beta binding protein 2)
- RAB4A (RAB4A, member RAS oncogene family)
- PPIG (peptidylprolyl isomerase G)
- EIF5A (eukaryotic translation initiation factor 5A)
- CPS1 (carbamoyl-phosphate synthase 1)
- TRIM22 (tripartite motif containing 22)
- KRT10 (keratin 10)
- ADH5 (alcohol dehydrogenase 5 (class III), chi polypeptide)
- TGFBR2 (transforming growth factor beta receptor 2)
- COL5A1 (collagen type V alpha 1 chain)
- IQGAP2 (IQ motif containing GTPase activating protein 2)

Decreased expression (77):
CAV1, PROM1, ANXA10, PSMD4, JCHAIN, IGL, HLA-DQA1, TACSTD2, SH3GLB1, DPT, MTCL1, ZFP36, LY96, MAPT, PLS3, CADM1, MDFIC, TSPAN13, ASPN, GATA3, RTN2, FAR2, TRIM2, CPB1, IGHM,
LOXL2, PCLO, PEG3, MYBL1, SNX7, KRT13, IL13RA2, CD93, DEPP1, BCL11A, SULF1, KRT15, PIK3C2B, GUCY1A1, SEPTIN10, S100P, BEX1, NELL2, MZB1, POU2AF1, RGS2, CRABP1, AKAP12, RGS5, MMP7,
EEF1A2, KRT19, TM4SF1, CYB5R2, RND3, SPRR3, VCAM1, ATF3, CST7, HES1, DLK1, UBE2J1, CTSE, GPNMB, FHL1, ADGRG6, JUN, NRN1, GUSBP11, ADA, DENND1B, AZGP1, ETS1, SLC75A1, RAPGEF5,
BUB1B, ISG20
